LJP005 BT20 3H-TWS-119-0.37
Homo sapiens, Enrichr library LINCS L1000 Chem Pert

Set type: genes differentially expressed after treatment with a drug or compound
Resource: https://clue.io/

Up-regulated or higher (13):
- C6orf62 (chromosome 6 open reading frame 62)
- CCND2 (cyclin D2)
- CXCL14 (C-X-C motif chemokine ligand 14)
- EIF1AY (eukaryotic translation initiation factor 1A Y-linked)
- FGFR3 (fibroblast growth factor receptor 3)
- FRZB (frizzled related protein)
- HOPX (HOP homeobox)
- HPGD (15-hydroxyprostaglandin dehydrogenase)
- ITM2A (integral membrane protein 2A)
- MOXD1 (monooxygenase DBH like 1)
- PRAME (PRAME nuclear receptor transcriptional regulator)
- TCFL5 (transcription factor like 5)
- TSPAN8 (tetraspanin 8)

Down-regulated or lower (26):
MYC, CCN2, SCGB2A2, GTF2E2, KRT19, IER3, NR4A1, EGR1, THBS1, GNAI1, HBEGF, FOSL1, MAP7, VWF, COL11A1, THBS2, DUSP2, GALNT7, MAFF, DUSP4, EGR3, SPP1, SFRP4, BGN, CCN1,
ECM1
